Gene list: RP11-379H18.1-ASO_G0271122_06-DEGs
Species: Homo sapiens
Database: Enrichr library FANTOM6 lncRNA KD DEGs
Set type: genes differentially expressed after knockdown, knockout, mutation or overexpression of the named gene
Resource: https://fantom.gsc.riken.jp/6/

Down-regulated or lower (12):
- NR2F1-AS1 (NR2F1 regulatory antisense RNA 1)
- CFDP1 (chromatin remodeling protein CFDP1)
- CROT (carnitine O-octanoyltransferase)
- GPR180 (G protein-coupled receptor 180)
- PIN4 (peptidylprolyl cis/trans isomerase, NIMA-interacting 4)
- GCNT1 (glucosaminyl (N-acetyl) transferase 1)
- ZZZ3 (zinc finger ZZ-type containing 3)
- ZNF875 (zinc finger protein 875)
- RNASEH2B (ribonuclease H2 subunit B)
- CFAP36 (cilia and flagella associated protein 36)
- HERPUD2-AS1 (HERPUD2 antisense RNA 1)
- KLHL29 (kelch like family member 29)
